Set: CPC020 PC3 24H-BRD-K81514393-10.0
Species: Homo sapiens
Database: Enrichr library LINCS L1000 Chem Pert
Set type: genes differentially expressed after treatment with a drug or compound
Resource: https://clue.io/

Up-regulated or higher (17):
CTNND1, ADSL, SNCA, MRM1, APOE, PRDX3, ATP11B, BCR, FDFT1, KDR, RAC2, GRM4, CHRDL1, GABBR2, ADH5, GNB5, TNFRSF25

Down-regulated or lower (12):
- CSGALNACT2 (chondroitin sulfate N-acetylgalactosaminyltransferase 2)
- HIF1AN (hypoxia inducible factor 1 subunit alpha inhibitor)
- AKTIP (AKT interacting protein)
- ZNRF4 (zinc and ring finger 4)
- LHCGR (luteinizing hormone/choriogonadotropin receptor)
- ZRSR2 (zinc finger CCCH-type, RNA binding motif and serine/arginine rich 2)
- ZNF839 (zinc finger protein 839)
- ZP2 (zona pellucida glycoprotein 2)
- ZNF93 (zinc finger protein 93)
- ATP2A3 (ATPase sarcoplasmic/endoplasmic reticulum Ca2+ transporting 3)
- UBR7 (ubiquitin protein ligase E3 component n-recognin 7)
- ZNF84 (zinc finger protein 84)
